Gene set: GSE246053_4_v_2_hnf4a_mouse
Species: Mus musculus (genes given as human orthologs)
Database: Harmonizome dataset RummaGEO Gene Perturbation Signatures
Description: liver wt il6 vs liver ko il6 hnf4a (RummaGEO, )
Study: GSE246053
Link: https://rummageo.com/term-search?q=GSE246053
Set type: gene perturbation
Association: gene-gene perturbation associations by differential expression of genes across RNA-seq samples from NCBI GEO
Measurement: gene expression by RNA-seq

Increased expression (260):
ACOT9, ACRBP, ACTN1, ADPGK, ADPRHL1, AGTPBP1, AKR1B1, ALAD, ANKRD34C, ANPEP, AP2A1, APAF1, APP, ARL2BP, ARV1, ASH2L, ASIC5, ATF7, ATP1B2, ATXN10, AXDND1, BACE1, BAIAP2, BCLAF3, BRI3BP,
CACNA1H, CALM1, CASP2, CC2D1B, CCDC159, CCNL1, CDK10, CDK15, CDK8, CELSR3, CFAP20DC, CHKB, CHURC1, CLCF1, CNBP, COMMD1, COQ3, COX6B2, CPQ, CPT2, CRAT, CREG1, CRYZL1, CSRNP3, CSTB,
CSTF2, CTPS2, CTSD, DAP3, DBNDD1, DCAF13, DDIAS, DDIT4L, DDR1, DEPTOR, DHX37, DLK1, DNAJC1, DNAJC10, DRP2, DUS2, DYRK3, ECD, ECHDC2, EDA2R, EFNA4, EIF2D, EIF3M, EIF4E3, ELAPOR1,
EPDR1, EPS15L1, ERCC5, ERLN, ETS2, ETV4, EXOC4, FANCI, FFAR2, FKBP1A, FOXP4, GADD45B, GC, GCKR, GEMIN5, GLG1, GPX3, GRAMD1B, GRHL1, GRIA3, GTSE1, HACD2, HADHB, HCFC1R1, HMCES,
HMGN2, HNRNPDL, HP1BP3, HSDL2, HTATIP2, HTRA3, ILF3, INKA2, INTS11, IPO4, IPO8, IRAK1, ITGA2, KCNK16, KIF2A, KLF10, KLF11, KMT2A, LEPR, LGI3, LHX6, LINS1, LRFN3, LRTM2, LYSMD2,
MAB21L2, MAP2K7, MAST1, MBD5, MDM2, MEIG1, METTL22, MIDEAS, MMP24, MPG, MPP7, MPRIP, MRI1, MRPL40, MRPL50, MRTFB, MSTO1, MYBL1, MYOM3, NCEH1, NCKAP1, NDUFA7, NDUFA8, NEDD4, NENF,
NEXMIF, NISCH, NKX3-1, NPDC1, NR2C1, NUCB1, NUDT13, NUDT5, NXNL1, OSBPL11, OTOF, PALMD, PAXBP1, PBXIP1, PEX11A, PFAS, PHLDA3, PIGU, PLA1A, PLA2G12A, PLIN1, PLIN5, PNLIPRP1, POLK, POLR2M,
POLR3B, PON3, PORCN, PPM1M, PRDX5, PSAP, PSRC1, PTGR1, PTP4A3, QPCT, RAB27A, RAB3D, RBBP7, RCAN2, RCBTB2, ROGDI, RPL15, RRP1, S100G, SDCBP2, SEC61A2, SERINC2, SERPINA7, SERPINC1, SET,
SF3B2, SHCBP1L, SHROOM1, SLC25A18, SLC27A1, SLC39A13, SLC44A3, SLC9A7, SMARCC1, SMOX, SNRNP70, SOCS6, SORCS2, SPA17, SRRM1, SRRM2, STRADA, STX16, SUMF1, SUPT20H, SUSD3, TATDN1, TBC1D9B, TBCE, TCF7L1,
TENT5A, THOC6, THOP1, TJP1, TMEM17, TNFRSF10B, TNPO2, TOMM20, TOP6BL, TRAIP, TRIM44, TSHZ2, TTLL11, TUBB2A, TWSG1, TXNIP, UGDH, USP50, VILL, VPS36, WDR48, WDR59, WNT5A, WNT9B, YBX2,
YBX3, YEATS2, YWHAG, ZCWPW2, ZDHHC2, ZDHHC20, ZMAT3, ZNF664, ZNF853, ZNHIT6

Decreased expression (538):
AADAC, AADAT, AASS, ABAT, ABCA9, ABCC6, ABHD14B, ABHD17A, ABHD3, ACP5, ACSM1, ACTR3, ACY1, ACY3, ADAP2, ADGRB3, ADH4, ADRA1B, AGAP2, AGMAT, AGXT2, AKR7A2, ALAS2, ALDH16A1, ALDH1L1,
ALDH7A1, ALDH8A1, ALDOC, AMFR, ANKRD34A, ANKRD40CL, ANKS4B, APCS, APOA2, APOA4, APOB, APOC3, APOC4, APOH, APOM, AQP11, ARHGAP26, ARHGAP30, ARHGAP42, ARHGEF16, ARHGEF6, ARL6IP1, ASB13, ASGR2, ASPDH,
ATG3, ATG5, ATOX1, ATP11C, ATP1A1, ATXN7L3B, B3GALT1, BAAT, BAG4, BBOX1, BCAT2, BCHE, BCO1, BDH1, BDH2, BIRC2, BMPER, C10orf62, C11orf86, C19orf12, C1orf210, C1QA, C1QL4, C8A, C8G,
CA5A, CAB39L, CABLES2, CALCRL, CANT1, CAPN3, CARMIL1, CCDC157, CCSER2, CD1D, CD52, CD55, CD81, CD82, CDA, CDC50B, CDHR5, CDO1, CES3, CFI, CHML, CHMP1B, CHRM1, CIDEB, CLDN1,
CLDN12, CLDN3, CLIC5, CMBL, CNIH1, COL15A1, COL18A1, COL4A1, COL4A2, COLEC12, COPS9, COTL1, CPA6, CPN1, CPN2, CRADD, CRYBA4, CRYBG1, CRYM, CSAD, CSRP3, CTBS, CTDSP1, CTNNBIP1, CTSC,
CTSH, CTSS, CTSZ, CYB5R3, CYP2F1, CYP2R1, CYP4V2, CYRIA, DCAF11, DCT, DCXR, DDC, DENND5B, DEPDC7, DHCR24, DHCR7, DHFR, DIO1, DIPK2A, DNAJB12, DNAJC22, DNTT, DOCK11, DPYD, DQX1,
EBP, EBPL, EIF4EBP3, EMC10, ENKUR, ENPP1, EPHA1, ERBB3, ERC1, ERG28, EXT1, F10, F12, F13B, F9, FAABTP, FAAH, FABP1, FABP2, FADS2, FAH, FAHD1, FAM107B, FAM47E, FAM81A,
FAM91A1, FARP1, FARP2, FBXO22, FGFR3, FGFR4, FGGY, FH, FMN2, FTCD, GABBR2, GAMT, GAS2, GCAT, GCDH, GCHFR, GGACT, GGNBP2, GHRL, GIMD1, GLI1, GLS2, GLTPD2, GNA13, GNAT1,
GNMT, GOLGA7B, GOT2, GPHN, GPR12, GPR156, GPR61, GRB7, GRID1, GSAP, GSDMD, GTF3C4, HAAO, HAO1, HARBI1, HEBP1, HEXB, HINT2, HNF1A, HNF4A, HOMER1, HOPX, HPS4, HRG, HS6ST1,
HSD17B13, HSD3B7, HSF2, HTRA4, HYKK, ICAM1, IDO2, IGF1, IGFBP4, IL1RAP, ILRUN, INHBC, INHBE, INPP5B, INPP5D, INSIG1, ITGA1, ITSN1, IVD, IYD, JMJD4, KALRN, KCNAB2, KCNN2, KCNRG,
KCNT1, KHNYN, KIAA0319, KIF19, KLC4, KLF12, KMO, LACTB, LAMA3, LAMP2, LARP1B, LIFR, LIN7A, LIPC, LMBRD2, LMO2, LRIG3, LRIT1, LRIT2, LRP6, LRSAM1, MAFB, MANBA, MAPK6, MARCKS,
MB21D2, MBL2, MCM10, MED28, MEIS2, METRN, MFHAS1, MGAM, MIA2, MLF2, MOCS1, MPDZ, MPST, MRPS24, MRPS7, MSMO1, MSRA, MTFR1, MTIF3, MTMR10, MTMR7, MVK, MYLK, MYO5A, MYO7B,
MYO9A, N4BP2, NAB1, NADSYN1, NAPRT, NARF, NCF1, NCKAP1L, NDFIP1, NDRG2, NDST1, NEB, NECAB1, NECTIN3, NFIB, NINJ1, NIPSNAP1, NIT2, NLRP6, NMRK1, NOD1, NOSTRIN, NR1H3, NR1I3, NUDT4,
NXPE2, OCIAD2, OCLN, ODAD3, OLFML1, OR10J5, OSBPL8, OSBPL9, OSM, OTC, OVOL3, OXTR, P2RY6, PAOX, PARVA, PAXX, PC, PCDH1, PCSK6, PCSK9, PCYT2, PDCD6, PDE9A, PDILT, PDZK1,
PERP, PEX5L, PFKFB1, PGLYRP2, PIH1D1, PIPOX, PKN2, PKP2, PLA2G12B, PLLP, PLSCR2, PM20D1, PNPLA8, POMT2, PPARA, PRELID1, PRKAR2A, PRKD3, PRODH, PRODH2, PROZ, PRXL2A, PRXL2B, PSEN2, PSMA4,
PTER, PTGDS, PTMS, PTPRO, PTTG1IP, PXDC1, RAB17, RAPGEF1, RARRES1, RARRES2, RBBP9, RDH10, RDH16, RDH5, REEP6, REPS2, RER1, RETREG2, RFK, RGS12, RGS5, RHOJ, RHOU, RIPK2, RIPPLY1,
RNASE13, RND2, RNF128, RNF13, RNF130, RNF139, RNF149, RNF150, RNF169, RNF19A, RRAD, RTL1, S1PR1, SAA4, SAP18, SARDH, SCNN1A, SCP2, SCPEP1, SCRN2, SDS, SEC16B, SELENOO, SERPINF1, SERPINF2,
SFXN5, SGPP2, SHFL, SHMT2, SHROOM4, SIGIRR, SIM1, SIRT3, SLC10A5, SLC12A7, SLC17A1, SLC17A3, SLC22A7, SLC23A2, SLC25A1, SLC25A10, SLC26A1, SLC27A2, SLC27A5, SLC35D2, SLC35E2B, SLC38A3, SLC39A12, SLC45A3, SLC46A1,
SLC67A1, SLCO1B3, SLCO2B1, SLX9, SMLR1, SMPD2, SMTNL2, SNAP47, SNCG, SOCS2, SOD1, SPAG9, SPAST, SPATA2L, SPINK5, SQOR, SRMS, SRR, SRSF4, STARD5, STEAP2, STMP1, STXBP6, SULT1A1, SULT1B1,
SVBP, SYNE3, SYT1, SZRD1, TAF15, TAOK2, TCAIM, TCP11L1, TECR, TFPI2, TFR2, TGDS, TIPE1, TKFC, TLCD2, TLR6, TM6SF2, TM7SF2, TMC7, TMEM120A, TMEM219, TMEM35A, TMEM37, TMEM82, TMEM86B,
TMEM97, TMPRSS6, TMT1B, TPCN1, TPI1, TPMT, TRAK1, TRH, TRHDE, TRIP12, TSPAN13, TSPAN31, TST, TTR, TTYH2, TXN2, TXNDC15, UBD, UGT3A1, ULK2, UPB1, URAD, UROC1, USP24, USP25,
VSIG4, VWA3B, WFDC2, WNT5B, WWP1, XIRP1, XYLB, YIF1A, ZDHHC9, ZHX1, ZNF276, ZNF707, ZYX
